Screen: Increased/decreased drug resistance in A-549, JQ1 1 µM (part 2 of 3)
Species: Homo sapiens
Database: BioGRID ORCS
Description: Authors screened for genes whose loss conferred resistance (positive beta score) or sensitivity (negative beta score) to JQ1
Cells: A-549 (Non-Small Cell Lung Adenocarcinoma Cell Line)
Setup: Drug Exposure, 9 Days, JQ1 1 µM
Phenotype: response to chemicals
Library: GECKO v2 (CRISPRn, knockout, Cas9)
Format: Pool, positive and negative selection
Genes scored: 9487
Analysis: MAGeCK-MLE
Hit criterion: Score.2 (FDR) < 0.05
Study: Gobbi G (2019), PMID 31406246

Hits, continued:
GAS6, RNASEH1, UBXN10, AUP1, ANGPTL4, TGFBR3, SYT3, DKKL1, IRF7, FABP3, ARCN1, ENHO, PPM1N, TRIM60, IGSF23, TSTD1, ENAH, MIR4274, CCDC190, HS2ST1, DDX19A, MIR4701, GCM2, SERPINB6, NAA50,
PXMP2, FBLIM1, SMIM3, NR1D1, CD160, APOOL, KLHL3, GFI1, MPEG1, MIR4457, NDUFA5, HOXD12, KCNK10, ARSK, FFAR4, IFITM10, H1-0, DDB1, THAP9, NDUFS2, SERINC1, LPAR4, CENPI, PIK3C3, LIMCH1,
PRKCI, CLDN34, TRMT10C, ABHD17C, MAPKAPK5, JPT2, OR6C2, PPP3CC, DENND1A, LIG1, LYAR, ANKRD53, ZNF648, CARNS1, AMBP, ABRACL, TMEM100, MIR7843, CAST, MIR6854, C16orf78, MIR548AG2, ADD1, MIR4441, MAPK1IP1L,
HK1, ALCAM, CDKL1, CDC50A, TPO, DAXX, ZNF696, LRRTM4, FGFR2, MSMP, SH3GL1, MIR4490, C1orf159, PNKP, GRIN2C, SLC30A7, FRMPD4, FANCG, GLRX2, ARHGAP6, PLOD2, CBLIF, MIR186, RSPH3, TMEM196,
MIR1302-7, OR2A14, NDUFA7, CAMKK1, LTV1, NEDD1, NSMCE2, MIR6748, MIR4744, INPP5F, POFUT2, TTC39B, MICAL2, MYOF, GABRB1, MIR8066, IFNL4, MIR4253, IPO11, LCE5A, PATL2, MARCHF5, FCGBP, TM7SF3, OR13C3,
PADI1, GSTZ1, PGK2, UBR5, C17orf58, TNNC1, SNX29, PDCD2, HOXB8, ATF6B, TFEB, CST9, OR5W2, MIR27B, MTRNR2L6, RANBP1, PLA2G12B, AKR1B1, GPN1, GPR173, ARHGEF3, MIR4743, KRTAP2-1, MTR, SUMO4,
FSHB, APP, TAF1B, MYH4, MIR548H2, MIR6864, TREX1, USH1C, PTPN3, CYP2C8, NCBP1, GFM1, SOCS5, MIR4531, MIR6765, ST6GALNAC3, MED29, S100A4, MIR6751, SERBP1, GNL2, CCDC134, CNOT9, ZW10, EOGT,
MIR6715A, FBXO15, MIR30C1, CDKL4, RNF2, ALOX12B, FAT2, MIR5691, PLCD4, UBE2A, PIK3C2G, CCR1, MIR892B, TBCB, MOGS, RARRES1, UCP2, GKAP1, HSPB2, PLCXD1_X, FNDC1, MIR4647, MIR3135A, MIR3681, IFT122,
PPRC1, VWF, CSNK1G2, MIR6782, RBAK, INHBE, MIR4804, LMTK3, NIPSNAP1, MIR7154, CDH23, YJU2B, MIR1278, NDOR1, ZBED10P, MAGEB2, GINS4, MIR1250, MIR5581, NUDT2, RPS27L, ACOT6, OR10G4, EIF4A2, NME4,
LY75, FERMT1, ANKRD35, CLEC2B, MIR200B, NCOR2, DYNC2I1, MIR593, SNTN, AKAP17A_X, FBXL2, FCER1A, TMEM139, MIR6747, MIR3189, MIR4678, MIR6514, FRMD3, MIR3972, MIR4310, MIR518C, MIR3132, MIR3119-1, MIR202, MIR4307,
MIR548AA1, MIR6890, MIR3935, MIR490, MIR409, MIR6741, MIR1226, MIR664A, MIR4699, MIR668, MIR6720, MIR569, MIR4278, MIR4265, MIR3065, MIR7704, MIR378I, MIR510, MIR4452, MIR541, MIR2861, MIR320C1, MIR1469, MIR3973, MIR493,
MIR513B, MIR137, MIR572, MIR3651, MIR1306, MIR487B, MIR18B, MIR19B1, MIR4505, MIR3684, MIR185, THSD1, MIR3918, MIR639, MIR1343, CPNE1, MIR4323, GRIA2, PABIR2, SCN3A, MIR6873, AKR1D1, MIR193B, MIR7152, LCE3B,
KCTD1, MIR1276, STRC, SLC35D4, MIR3939, MIR4468, DDRGK1, CCL16, MCAM, PPP1R3A, PRAMEF2, PKHD1, TERT, CD163L1, MIR718, GZMB, C4A, EPHA2, MIR7854, MIR4496, OR2B6, OAZ1, PICALM, RUNX3, SEMG2,
IQSEC1, TRIM16L, AFG2A, ANKRD44, CD3E, FBXW4, MIR7150, MIR1539, MIR4770, KREMEN2, RPL17, MIR4312, ATP4B, PSME1, MIR6861, ULBP1, TNFRSF12A, NDFIP2, MIR302E, MIR3179-1, OR52E8, NSFL1C, TEX12, KDM8, ADH1A,
TTC33, SPAG16, SPINT1, CCDC93, ALPI, CCDC137, MIR516A1, SPATA31A1, PTPN6, GJD4, SYTL2, LXN, S100A7A, CDRT15L2, RNF114, ZNF12, KHDC1L, FOSL1, C2CD4A, MIR3662, FLT3, COXFA4, ANKRD37, HTR3B, LSMEM2,
SMG7, ABI3BP, SNX10, C20orf144, PLAC9, MIR4724, MIR5187, MIR3926-1, FIRRM, KRT6B, PDIK1L, CLNK, INVS, PIP4K2B, TBX15, MMD2, QRICH1, SIDT2, NUDT6, MORF4L2, RALGAPB, GABARAPL2, HLA-DMA, EMC8, PIGN,
OR5D14, PGRMC1, MIR29C, F8, MIR10A, MIR4640, MIR4764, FABP2, MIR6738, MRPS14, OBP2B, ATP6V1B2, CCDC140, SOS1, DHX32, MIR4443, GMIP, TNS4, MIR5685, OR2M5, BCAM, CDCP1, LCOR, IPPK, JUP,
EBP, IGFBP7, MAP2K5, ARMS2, R3HDM1, F13A1, IGF1, MIR129-1, TIMM17B, MIR1238, SSTR3, HSPBP1, GLDC, CEP131, ALOX12, MS4A15, FOXS1, TMEM240, PRMT3, TIMM17A, SCTR, MIR503, WNT4, FAM25C, NOSIP,
SLC23A1, E2F3, RANBP6, GUCA2B, PLSCR3, OR2G2, KCNA4, MIR1269A, ZNF606, CD28, WFDC3, BANP, SP8, DSG1, TREX2, NOP53, WDR31, DGKQ, LINC03048, ENKD1, MIR618, TMEM191C, C8orf58, TMEM208, SYCE1L,
IL20RB, ZNF211, MIR6837, LAMB3, PSEN2, STX17, EPHX4, KRTAP10-11, TOB1, NRIP1, TNFAIP2, ASIC5, NR4A3, PDE12, MIR5007, OLFML1, KIR3DL3, TMEM120A, RPA2, ID2, BTN3A1, GNAQ, PNKD, THSD7B, ANGPTL5,
A2ML1, TBX5, TOP2B, FZD10, KCNJ2, DHX30, STRIP2, SORD, NPBWR2, SPN, MIR151B, ATAD3C, LY6D, KHDC4, MIRLET7E, ARHGAP23, MIR4635, KRT3, ZWILCH, ZMIZ1, NAA80, CAPN12, HOXA13, MIR3960, LINC02843,
AMPH, GLP1R, MIR181A2, NUDT18, MOV10, MIR4321, CYP19A1, PLAC8L1, NR3C1, SLC31A2, MIR632, PTCD3, TRIM61, RALGDS, CYP4F22, LRTM3, MIR4445, ZNF224, IRF4, ZNF256, ACTR5, DBX2, VSTM4, MIR4783, TNMD,
ZNF615, FLJ44313, BRCC3, NPRL3, ZKSCAN3, DCAF8L2, BROX, TET3, MIR5702, CRAMP1, CAPZA1, KCNK12, SRRM5, H1-2, SDR9C7, RRM2, COMMD3, AOAH, OR1F1, CFAP161, MIR6836, MIR147A, PRY, TIE1, PHB2,
MIR153-2, INF2, KLK7, NKAIN3, CFAP70, ZNF283, RAB3D, AOPEP, ENO4, VRK3, CDHR2, PRSS48, MAMLD1, R3HDM2, MIR5684, MIR4300, MIR16-2, PPTC7, BMP5, DLD, KCNE5, MIR4293, DUSP18, PNMA2, FEZF2,
TIMM10B, C3AR1, CD70, SPIRE2, ALKBH4, SECISBP2, CD200R1, GRB10, DAPK1, NUDT5, CDC25A, MRPL27, NQO2, FAM86B1, MIR1253, SP2, SSMEM1, CFAP141, MIR34C, MIR1181, MIR125B2, MIR6843, ATP5MC3, HRH4, FKBP14,
MIR6872, LINC01600, TVP23C, MIR4456, NMUR2, MIR6790, ZNF124, DCAF10, ANKFN1, GGTLC2, RNF5, ZNF692, TMEM222, CFAP44, SLC22A7, CRABP1, SMN1, SLC37A4, ACTR3, IL1B, SZT2, OSMR, BRINP3, SQOR, NMRK1,
LIG3, CEBPB, MRS2, LRP4, MIR7703, STMN1, SPARC, LSM5, MARCHF10, MGAT2, CSNK2A2, MIR4442, RPF1, IL16, MIR548Y, MBOAT2, PHF14, KRTAP13-2, CTSB, EPHX2, ACYP1, CSHL1, PROP1, CASP3, RASSF4,
GPR108, XYLT1, AQP12B, PUS3, EMP3, GNAS, FXYD1, HTATIP2, MYCN, SPAG6, MIR23A, MIR1283-2, MIR4751, MIR548AD, UBA5, CEP162, CAV1, RAMAC, TNFSF14, RIC8A, MIR188, BCAS1, MIGA1, TAF8, NOMO1,
C19orf67, CRYGN, PSMD1, POTEC, KRTAP8-1, EFHB, MIR6125, SMCO3, SYPL1, PNPO, SSX1, NXPE4, CNTLN, SPPL2A, MIR3682, ATAD3B, CEP295NL, PANX2, INKA1, BRAT1, CDS1, PABIR1, COPB2, AOC3, CASTOR2,
SYTL5, RAB5IF, MIR3934, MIR499B, EPS15, EPHB2, ABCB6, LIPI, NINJ1, EMC3, RAB29, HUWE1, KRT2, ABL1, DMAC1, GPC4, TAAR8, MYH7, CARF, DHRS7, SSX2, DIAPH3, MYH3, RNF208, NECAB3,
GALNT13-AS1, GGTLC1, EXOC4, ZNF579, ATF7IP, SLC51B, MIR4723, NR1D2, LILRA6, SLC35A2, POU2F3, TRAPPC2L, MSL2, DPYSL3, SCLT1, FAM168B, FTL, OGFR, LRRN4CL, RPS15, GPR34, EXTL2, MIR378D1, IFT54, LGI3,
CD99_X, CCDC127, TSHR, MAD2L1BP, ABCB4, CDC42EP1, SMAP2, PAICS, ZNF322, PTP4A2, OR8U1, TACR2, PRCC, RPGRIP1L, TSPEAR, NSG1, CALM3, CAMK2G, UBE2L3, TSKS, CAAP1, GCSAM, HRAS, AP4S1, PLBD2,
SNTB2, TNFSF8, SEC23B, KCNK4, TP53I3, MIR4420, SPMIP2, RABL3, CYP24A1, HHIP, MIR4465, C15orf61, PRSS56, OR52K2, MIR6718, TRMO, EPDR1, TMEM252, PRELP, ST14, SLC16A11, FHIP1B, TECPR2, CYP4X1, SMAD4,
OAT, HAP1, PROX1, RHCG, MAN1A1, DMAC2, GJB6, ALX1, WDR1, ETNK1, MIR4481, SNAPC1, SKIC3, SPG7, TXNRD2, RBM45, TEKTL1, ATP9B, MMP3, NCK2, WDR76, ADH1B, KLKB1, RABGAP1, TTC22,
OR14I1, TCF21, BTN3A3, MLPH, SPTB, ZNF510, OR10Z1, MIR1275, NOS1, TEK, IFT22, GPATCH4, TXNRD3, SLC35E2B, MIR550A3, MTFR1L, PYCR3, ZSCAN2, DYM, GYS1, NAMPT, PPT2, AIRE, MIR19B2, SERPINB3,
ZNF143, DIAPH1, FBXL20, CIMAP2, SERTAD4, OR5K3, SLC44A5, GALE, CPB1, SEC14L4, GRB2, SLC52A2, OR5D13, HLA-DRA, MIR647, ARL13A, HLA-V, TRPV1, GCLC, DPYSL2, EPHX1, PRDM1, RCCD1, TCFL5, CDH13,
SETD5, ZNF638, GCNT4, NUDT12, MTHFD1L, ILRUN, APOBEC3G, PLXNA3, AGO1, MIR6850, GJB2, ABHD3, OR1L8, UBQLN2, AP1M1, MYBPHL, H2AP, ZFP62, DNAH3, MSL1, VAV2, JMJD7, BCL11B, SSR2, TRAF5,
THAP3, IKBKB, SPATA45, NSUN3, OTULINL, C9orf153, MIR486-1, KRTAP9-6, CCDC15, STMN3, ATP2B3, NOP56, MIR597, GTF2IRD2B, LDLRAD2, BMP15, DELE1, XKR8, CDC25B, CACNA1D, VASH1, ANXA5, ZNF439, ARHGEF6, FSD2,
LRRC40, MIR665, FAM8A1, ABCA5, OR6K3, RBPJ, MEX3D, SEPTIN2, VRTN, SLC8B1, DDX41, FAM156A, STAU1, RB1, MIR194-2, TNNI3K, CC2D2B, KRT85, MIR6745, MMP10, MIR4759, ITGB8, FAM240A, CCDC177, WNT9A,
NEK5, SERP2, DLK2, BPIFA3, APBB3, CLCN6, YDJC, DYNC2H1, RSRC2, MIR518F, ZIC3, SOWAHC, SPTLC2, ZNF280D, ABHD16A, ZBED3, ASPG, ELMOD3, BBX, ZNF234, NANOS3, FOXL3-OT1, HLA-DRB5, IGSF9, CSTA,
OR2T33, MIR6892, ANAPC13, THADA, INPP5B, NEK2, UBD, ICA1, BCKDHA, SPIN3, ZFP92, LRRC45, PTPRN, BMPER, MIR4450, PSG8, SLC17A8, CCIN, WDR88, MYOZ2, RPAIN, FER, NPHS1, MIR5690, UTP18,
TMEM254, ARHGEF28, TENT4B, DEFB106A, BEND3, CFAP69, GOPC, SHISAL2A, THSD7A, RAB21, PLEKHA3, MIR8067, ITK, SKA1, ALG1, CLEC16A, RNLS, ZNF595, RBIS, MTO1, NLGN4Y, HMGCS2, PARD6A, SLC13A4, CPB2,
KCNB1, PHACTR2, MIR1269B, USP18, ST6GAL1, SEC14L6, NAIF1, SPTBN2, ING2, LGMN, NFKBID, TMEM9, TPSAB1, GJA8, R3HDM4, FXR1, ACAP3, PGM1, SYN2, CXorf65, WDR20, CNKSR2, OMA1, TOMM40L, MAF,
FBXL8, KRT79, MIR4474, HTR3C, GK5, DPH6, ARHGAP26, TAF7, MYH15, SDSL, TGDS, MIR4666A, GPR87, DEPDC1B, RRAGB, TAS2R8, CCDC24, PARD3B, CEP89, PSMA5, KLF6, FBXO33, ADARB2, TEKT5, CAMSAP2,
FOCAD, CNOT7, MORC1, LPXN, CSF2, SNX6, ZNF610, MASP1, ENO3, ANKRD30A, DYNAP, SMIM18, PODNL1, FIBCD1, TMED10, PARN, TIMM10, KRTAP1-1, LAD1, TMEM91, MS4A5, ZNF766, CAVIN1, CHRDL2, GGPS1,
ARFGAP2, POLR2E, MEAK7, UTP3, HRH1, NECAP1, KLHDC10, CGB3, GAB1, IFRD1, ZNF343, ATP6V1C2, CYLC2, PRDM4, IHH, CACNA1H, PDILT, MIR4721, SMDT1, TMEM38B, CES3, RBP2, MACROH2A1, SLC27A6, PBXIP1,
IL33, HAUS6, TXNL4A, SLC5A9, PPP4R3B, OPN1LW, PPIB, ANXA11, RPA1, METTL25, TULP2, SH2D5, C20orf96, IKZF4, YBX2, MIR487A, TRPM8, SVIL, BEST1, MIR4433A, NR4A2, MTCH2, CLEC4F, GNG2, ADAMTS3,
MIR3200, ACBD5, TRIM29, LYZ, SHTN1, C1orf105, ALPK1, MIR6786, IL21, NAGPA, AAMDC, MIR3202-1, TAS2R38, FBXO11, ZCCHC13, PRMT7, ANO5, JAM2, FAF1, C1QTNF8, PIGM, NDRG4, SF3B2, SWAP70, ADCK5,
FKRP, ABHD14A, ALK, RASGRP3, CD3G, KANK1, PRAMEF8, DNAI3, F5, F3, SFXN5, APOA2, ZNF581, ANGPT2, BBOX1, TEAD2, IER3IP1, PPP1R14A, TMX4, SLC28A2, MIR6133, MIR550A1, ME3, MIR548S, RNF152,
KCNB2, ZNF420, CHURC1, SHISAL2B, TRPC3, SCN3B, TRIR, NKAIN2, PCYT1A, SKIC8, SPATA8, TRIQK, KIT, OTOP1, SIAH3, CHSY1, MMS19, PAFAH1B3, ACOT2, BCO2, TMEM278, DCHS2, H2AC6, MIR370, PDPK1,
RCC1L, ANKRD39, DMBT1, RAB11FIP5, INAFM1, SUV39H1, HIBADH, ZNF669, SCGB1A1, GAB2, CORT, FAM193A, MIR3938, MIR574, CNTROB, DGCR2, C11orf87, METRNL, RNF216, FLRT2, RAMP2, PHYKPL, VSIG8, IFI30, CERS5,
OLFM4, NDUFA2, MIR518D, LIG4, SLC34A1, EPGN, RAVER2, CDK8, DERA, ZNF24, ADGRV1, ZC3H12B, COX10, GRM5, MMAB, PHC1, UBLCP1, PLEKHA4, FOXG1, LMF2, ADHFE1, TMTC3, PNRC2, RAD51C, BSDC1,
TMLHE, PDGFB, TEKTIP1, TRIM56, RPL34, DYNC1LI2, OR4D1, OR10G2, TIMMDC1, OGDHL, PNPLA1, CD8A, OR4C13, DOCK8-AS1, RFPL4A, PHYHIP, ZNF883, TMEM236, MRE11, SCGB2A1, MIR587, MIR378H, FSHR, NEK3, ZNF816,
GNAZ, DPH7, MEF2B, KRT75, RTL8C, CYP4A22, CLSTN1, VCL, TRIM27, RNF207, MIR498, CTHRC1, ENOPH1, OMD, DNAJC2, ARLN, RAMP3, LAPTM4A, MAGEB5, GLIS3, DIP2B, ECM2, RYBP, LRCH1, RNPS1,
ZNF677, ZNF786, COL9A2, GCM1, TNRC6B, SFXN1, CBX4, SGCZ, UNC80, OR5H15, NTN5, HAGHL, TCERG1L, CYP7B1, MIR4523, B4GALT5, PLXNC1, NAT16, FSCN1, TRIM25, LEPROTL1, PHLDA1, UHRF1, CKS2, KCNJ6,
CDYL, MXRA7, MIR6860, CRTAC1, MIR6794, MCUR1, DRC3, OR2B3, OR13C9, MALL, PHF3, HNRNPUL1, TMEM106A, NT5C, FUT4, NFATC1, NRM, ACTL10, CALCOCO2, RBFA, RAB3IL1, MIR581, SLC30A4, CEP170, D2HGDH,
NKIRAS1, MARVELD3, NEUROD1, BBOF1, IRF3, USO1, VASN, MIR4535, PGK1, MIR181A1, SMIM5, MGAT3, AQP2, P4HA3, FCGR1A, NANOGNB, GRIA3, OPN4, ZNF133, PCOLCE2, MIR6803, SPR, MIR1205, ETV6, PANK3,
RAB11FIP4, PEX26, USP46, JCAD, SPIN4, H2AC17, DARS1, MIR4463, PLA2G2A, FAM53C, RAB38, ELOA2, FGF11, MCM8, GMFG, NTF4, WASF1, MIR4462, LEAP2, PTGER2, FHL2, MIR711, TTC32, MYOZ3, NRAP,
AGO3, MTSS1, EP300, KLF4, EBLN2, SPANXN5, MIR8062, CYBC1, MIR4746, CCDC124, AKAP10, STK25, NWD2, TRAM1, TFPI, OR6C1, NPY1R, TAS2R46, CREG2, MMS22L, TRPM6, NAP1L5, LYPD6, VIP, NFAM1,
RC3H2, CT83, FZD5, 100500833, QSOX1, WHR1, PPIL2, ARGFX, STYK1, SELENBP1, TOE1, COX7A2, HOXB9, RARA, PRRT3, H2AZ2, MIR146A, MIR223, FAT4, CCDC102A, AKNAD1, SDC2, LETMD1, EXD2, TOGARAM1,
TRIM31, ADAM2, DALRD3, DCC, DEFB131B, CETP, GADD45A, CCNC, FBXO9, TMEM268, MIR3978, SCGB2A2, MAP1LC3C, ZNF287, PRR16, 285464, PLEKHB1, FSD1, KHNYN, SDHA, CD209, TEX13B, SHISA3, OSBPL11, NKD1,
TPP1, MIR1307, PTPDC1, RPS4X, MXRA5, TBATA, FBXO41, PRR30, ZSWIM6, SLC25A5, SBK2, ABCC12, RHOD, EDC4, MBD3L3, H2AC11, EDEM2, CD81, HCFC2, SLC6A14, BORCS8, GDPD1, GSTM4, FBLN2, PRUNE2,
SLC5A2, PITX1-AS1, ANKAR, OSBPL5, RASA1, MIR320D2, GRHPR, SWT1, SFXN2, RAB39A, ZC3HAV1, SZRD1, KLRF2, ZNF532, FBXO40, KCTD21, CATSPERD, GPC1, TTC39C, OR11H6, GATA1, HSF5, RMI2, DHFR2, TMEM215,
KIF7, CCNY, LRRC8E, GNA11, ARNT2, BCL2L13, APOBR, AFP, CUX2, TLR1, GPR174, GPKOW, GDAP1L1, EIF5B, IFT70A, MIR5692C2, PCNX3, MIR3115, VNN1, DIPK1B, ASPDH, FAM161A, ERO1A, MIR1270, IL1RAPL1,
GPATCH1, HMOX1, KCNA10, OR4F17, NUDT16L1, CEP19, MIR6730, OR3A3, MED24, SLC2A2, PPM1H, EDA, HS3ST3B1, DUSP8, KDM1B, DMTN, NANOS2, SH2B3, ACTN4, PDCD5, CXCR3, RSPO1, GPR161, QDPR, KDM1A,
MIR519D, MAP3K21, ZNF568, MAPK11, PLXDC2, C10orf120, PRDX6, RHOBTB2, SKIL, CLEC5A, CORIN, FAM131C, TSSK3, MIR4785, PNLIPRP1, KIF12, NAAA, PEX3, PIP4K2A, SMIM10L1, NSD2, HAND1, SLC26A9, INO80E, ISCA2,
RIMBP3, SSC4D, TECRL, SPRED3, SLC17A9, OR4A16, IL25, STON1, POLK, DMRTC2, GPATCH2, ZIC5, LDHAL6B, HAUS8, AR, MIR6753, RNF151, SLC25A40, SCAI, ZNF107, SGSM1, CFAP251, CARD16, ATXN7L3B, MIR331,
PDC, BALR6, GMDS, MAP6D1, HLA-DOA, CBR4, DPP8, EDN1, MIR3160-1, TSPY1, NAPRT, HES4, APOBEC2, SFTPA1, PCMT1, MIR6504, MIR1258, MORN5, GTF3C6, QPRT, OSM, FAM86C1P, ERVFRD-1, BACE2, NPSR1,
C5orf46, LARS2, PTPN7, LRCOL1, ARID1A, ICAM4, BCL2L11, ACTRT3, DEFB112, SPG11, SKAP2, MIR3155A, FUNDC1, MIR421, STXBP4, PUS7, METTL9, TM2D3, RNF213, LITAF, ACAP2, NUP54, DHX34, SPRR2D, PLAAT2,
UBAC2, KIF17, DUS2, INSL6, PFN2, NCKAP5, PSMB3, GPAA1, GPRASP2, OR5D16, IL6ST, KLF14, GIP, GSDMB, CTAGE6, DAPL1, TMEM109, DGKD, F11, OR2B11, KRTCAP3, AKNA, ELFN2, DEFB125, MIR6825,
ADAM30, GRXCR1, KIAA1614, UMOD, RPS4Y1, FANCD2, MRPS24, FAIM, CEP95, SHARPIN, MIR619, ABCA1, HERC4, MEIOB, MIR1283-1, PLS1, MIR7852, ZNF823, EIF5AL1, SRRD, NOL10, UBXN6, RDM1, SARS1, FAM209A,
STARD7, OR2W1, IL12B, LRRC15, TMEM8B, PSKH1, KRTAP12-2, MED4, MIR6863, CHD1L, PROCR, CLEC3A, HAVCR1, ASCC2, BBS2, MFF, NDRG3, TFAP2B, HGF, BTBD18, FLT1, AKR1B15, PRKG2, MIR2277, PYCR1,
ZC3HC1, MIR1913, SPANXN1, SRARP, TMEM108, HEATR1, TMED3, RPP14, SETD9, ZFAT, PLEKHD1, KLHL10, GNB1, MIR3619, SAPCD2, NEMP1, NUP42, OBP2A, RABGAP1L, NECTIN3, NXF3, RNF10, OR52E4, ATPAF2, MTX1,
NTRK3, SHBG, MVB12A, TPK1, OR3A2, OVOL3, P4HA2, COG4, HOXA7, MIR4475, PXN, TEAD4, CD14, TMEM128, POLR2K, ROR2, ATM, ATP6AP1, OXSR1, TPD52L2, LPCAT4, GRWD1, SERPINE2, OLAH, PRR18,
CDH4, ELOA3P, THNSL2, CPT1A, TBX10, FKBP4, TOPAZ1, DIABLO, OR11G2, VWA3A, TYW1B, TEX11, NKX1-2, GLI1, SULT4A1, ELF5, PWP2, UBE2D1, GPX2, UCN3, CD34, SLITRK3, PAM, MIR6846, MIR4512,
SPRR4, INPP5E, MBIP, KCNMB4, MRNIP, TARM1, FTSJ1, PJA2, BORCS5, PPL, ADGRL4, ADAMTS13, RYK, TSSK2, VPS26C, SLC67A1-AS, SLC25A10, ZNF705D, ZNF276, DCBLD2, H2BC9, AIFM3, PIN4, ZNF3, BTBD17,
OR52I2, DAB2IP, INSM1, RPRM, SEMA3A, CAMKV, TMEM170B, SIRPG, CDX2, ZC3H15, USP34, FBXW10B, LONRF2, MTERF2, ATG5, WDR70, HELT, MYDGF, C12orf57, RABIF, COL6A1, SEPTIN3, SLC37A1, MIR4784, FAM194C,
CCDC87, MIR215, ZSCAN20, UBTD2, RPL35A, AWAT2, HMGB3, ZNF396, PEX16, CD38, MIR184, ANKRD62, GAP43, PTPN1, SCN2B, ZNF667, EXOC3L4, MANEA, SLC45A4, PSENEN, RABEPK, GPR152, RNF39, LRRC75A, YTHDC2,
ZNF451, IGIP, SNX5, MIR4447, MAP2K3, NRG3, ARF5, MIR6758, MIR195, STAM, KCNG4, ODAD4, CHD5, COMT, MEST, SP3, LOXL3, CHMP2A, CCL11, ZNF14, ACAT1, ZNF813, SKIDA1, REEP6, ARIH1,
MIR555, RAB5A, SOX8, GPATCH3, DBT, HTN3, TMEM258, SMUG1, SRD5A2, CUL2, NUDT7, HNRNPU, MIR4694, OR7D2, GSTO1, OR2L5, DLL3, MRPS28, AARS1, ADAM7, CCN3, GNPTAB, MAGEA2, MIR1301, CLCN3,
WDR17, MIR6856, OPN3, P2RY11, TMEM51, JARID2, IMPA1, CELF3, QTMAN, PACSIN1, LPAR2, SERPINI2, STX12, MYG1, ACER2, MKRN1, SEC23A, VHL, MIR1825, VPS72, AAR2, MIR1255A, MIR4758, PRM1, USP38,
ABRAXAS2, DSTYK, ZNF22-AS1, CLVS2, B4GALT4, HCAR3, SIX6, SELENOH, HERC6, CRADD, RNASE7, RADX, CALCOCO1, KHDC3L, PDK3, GAS2, VWA7, FCHSD2, TMOD2, AGK, MOAP1, LY6S-AS1, MIR6817, MAPK10, LAMP2,
CNDP2, BTBD9, PALS2, PTCH2, MOG, CCDC43, ENDOU, ZSCAN1, NOTCH4, GUCY2F, DEGS2, ZMPSTE24, NUDT22, MIR4773-1, CCDC90B, RAG2, MTAP, HOXD8, ORM1, DNAH2, TPRX1, HOXD11, ARMC5, ASTN2, TINF2,
GNL3L, PAIP2B, PXMP4, MIR584, CST7, CRYGS, PCOTH, KRTAP4-11, ELL3, TRIM13, WNT2B, CDKN2C, THEMIS, MIR3916, CD1E, XKR7, MIR4458, PTTG2, C8orf48, TRIM64B, NAT9, EPB41, OR2AK2, PABPC1L, SMC1B,
PAQR7, CASQ2, HMG20A, ARHGEF10L, MIR6780B, IER5, SLC29A4, MIR4725, MIR3940, GBX2, MTTP, ATP6AP2, SIPA1L3, CT45A1, SPDYA, PTH2R, EBNA1BP2, PLA1A, PRKCG, PRPS1, DOK3, PGLYRP3, SYT13, UBXN1, TAOK2,
SLC35G6, IDNK, PEX11A, ITLN2, MGST1, RFX4, CMIP, ORMDL3, SUB1, CCDC6, ZNF18, SIX4, DHRS7B, CAP2, ZNF121, PDLIM5, TPRG1L, TERF2IP, ZNF768, PARM1, MIR6129, MIR4444-1, MAB21L1, RAB22A, ABCA13,
AKR1B10, KLHL25, ADAT2, SMCO2, EMILIN2, GTPBP8, ZC2HC1A, MIR4709, GAGE1, CYP2S1, CABCOCO1, TRNP1, MIR182, MTPAP, SLC46A3, KRT28, FRMD6, MIR4431, DCDC2, MIR373, STARD5, SDC1, CNTN4, MBD3L2, BAIAP2L1,
ARNT, CCT8L2, HYI, ARHGAP31, MSANTD1, PLXND1, GRIN2D, MIR3126, MIR5190, KMT5A, OR1C1, PHGR1, TNF, MIR8088, MIR2355, MIR4774, C15orf32, TRHDE, HDAC8, TAF9B, GJA3, KAT2A, RFPL3, CEBPE, C11orf21,
ZNF267, SP7, EDAR, GLOD4, EFCAB9, PTX3, GPAM, TAOK3, PHC3, PCDHGB6, MRPL55, IL36RN, MIF4GD, MTPN, MIR4673, TECR, MIR382, PBLD, FRMD8, GPRC5C, RPIA, GPBAR1, CUBN, CUL7, GARIN5A,
DNAJC22, TG, SLC45A3, ADH5, PPP1R17, CBS, PLLP, UTP25, CDCA4, PARK7, TTC5, MAU2, SDR16C5, KCNC2, HPSE, GATB, TFB1M, MYL3, SLC2A4, PDLIM3, MIR5089, IL1RAPL2, ENTPD2, INS, FHL5,
PCDHB3, MIR5571, HDC, KCNJ10, BCAP31, C1orf216, KCNG3, USH2A, ERCC5, MAP3K7, CASP6, PLEKHA2, PUSL1, H1-1, TCTN1, C9orf43, CCDC148, PAX4, NOL7, STX8, RNF25, FAM181A, INCA1, PRSS35, NDUFAF5,
ZNF816-ZNF321P, EXOSC5, CCNG2, OR2J2, SSTR1, REV3L, KYAT3, MPIG6B, CCNO, MIR551A, CREB3L2, TRIM38, TTPAL, TBX1, UGDH, ANK2, MIR6884, GLUD1, NHLRC2, PALM3, MAP3K4, GRP, RRN3, MIR5088, MIR3166,
SOD3, MIR548H5, ARMC2, ANAPC16, ATAD5, MIR301A, LAP3, PAPOLG, DNASE1L1, C18orf63, RNF145, TNFRSF10C, LZIC, ZSCAN5A, UNC5B, MTCP1, GNAT1, TEX56P, SEMA5B, CAMK2N1, SSTR5, YAF2, NBPF4, GKN1, SETD4,
NAA40, JAZF1, ATG13, CHPF, ZNF134, ZNF799, SLC66A2, ZSCAN22, OR2T34, MIR505, ATXN1L, IL17RE, ZNF668, UBAP1, ZNF526, SHE, SON, GLYAT, NGF, FBP1, POLB, SLC45A2, MIR133B, ARRDC1-AS1, LSM2,
IGF2BP3, DNASE2, CCDC68, LRFN2, C8orf82, TBK1, PDLIM2, NRG1, GALNT1, KIAA0408, SLC52A3, AP2A1, EXOSC3, CKLF, MECOM, DCAKD, TTLL2, PITX3, RNF187, NFKB2, SPARCL1, CCKBR, HARS2, PHPT1, USP45,
FAM217A, SCUBE2, TRPC5, LRRC72, GRHL3, TAAR6, PSMC3IP, MIR1302-10, RPS10, SNRPD3, H2AC4, NUPR2, IAH1, ATG101, SPATA19, C11orf71, DPT, SYNE4, NTM, OR2T5, CYP20A1, MIR548A2, SLC39A4, ZBTB18, TRHR,
H3C3, NUDT17, DPM3, CHP2, RETNLB, RTKN, NAXE, LGALS14, MRM1, GDF10, LUZP2, CDHR4, PFDN4, RGS13, NOG, DDR1, KLC3, CHCHD7, NCR2, MIR576, BEX2, SUPV3L1, NADK2, CHST7, KRTAP5-2,
DLX6, MKRN3, SPATA46, MYH10, OR5AP2, CTDNEP1, MIR766, CILP2, COL4A4, PLS3, GSTT2, ATP5PD, NADK, KMT2E, SMG9, HNRNPF, GNPDA2, MROH9, WASF3, SCN5A, KCNIP1, NMBR, NOXRED1, ASAH2, PLIN3,
CPNE4, OTOL1, TTLL5, MIR300, NFIC, SLC15A2, SIRAL2, CD46, KRTAP4-12, MAGI1, CCDC25, LINC02874, PIGR, HOXC12, SRPX2, ZBTB22, CAMK2D, IGSF11, RAC1, MECR, PRMT2, HTR1F, TNFSF13, CLBA1, ABI2,
EMC6, DHRS3, CNEP1R1, AOC1, MMADHC, SNORC, C4orf36, RAB33A, GUSB, CRB2, ALPG, WDFY1, YEATS2, KLB, EIF4E3, JUND, UBAP2L, ZNF547, PPM1F, MIR132, NCAPH, TLE1, ELMOD1, SPMIP5, H2BC13,
TMT1A, CCNE2, LSM12, MIR378D2, RNASE1, OR2T1, SLAMF7, CLCC1, CDK17, MIR323B, SMCR9, VRK2, SLC39A13, MIR7111, SH3TC2, METTL13, ITGB6, ITFG1, USP47, SYNC, ZFP42, HMHB1, MCPH1, MIR216A, ASCL3,
AKAP8L, SLC2A14, ZFPM2, SMN2, CCDC188, CARD11, MYOZ1, APOC2, PTPRG, FCRL4, TMEM181, MRGPRD, FARP1, TSPAN5, NID1, EPCIP, NEXN, CIBAR1, TRIM74, CYB5R3, KLF12, TRIP6, AURKC, IFNGR2, STAT5A,
FRMD5, LRIT2, ZSCAN5B, MIR208A, MIR3671, MIR4281, MOV10L1, SMC2, POC1B, SOX3, MAGED1, RPUSD3, MIR8063, PDE8A, LIN7C, PDE3B, PRAMEF13, MIR4750, MFNG, TRIM72, PRDM11, ASTN1, NOC3L, ADAMTS5, MIR545,
FA2H, ABITRAM, ARID5A, MIR1827, MIR492, RNF24, RBKS, DCUN1D3, SLC35G1, STK17B, GPR180, UBTD1, SHISA6, TCP11, HJURP, RPS15A, CCND2, MS4A12, LRRC2, PSMD13, ALDH1A1, SMPX, TGFB1I1, ABCC10, TWSG1,
HPN, RFK, EXOC5, ESRRG, MIR6812, MIR6819, BCL9, CLRN3, HECTD3, SLC6A4, DLST, ATP5MK, RBP1, BRIP1, TMEM35A, MIR6771, CDK2, POMZP3, C21orf58, SPATA7, ZNF593, OR5P3, RNF13, SLC16A6, MRM3,
NRBP2, NBPF9, EXT2, DEFB128, PSPC1, MKNK1, KRTAP19-8, SDS, MIR511, NEK10, PRPF38A, ZNF32, ZDHHC18, WFDC6, MIR3689A, SPMAP1, TRMT112, ZNF142, XKR3, MIR548AY, H2AC15, RTN4, PKDCC, HSPB1, MIR218-2,
GP1BA, MAPK8, MAST2, STX1A, FOXD4L4, LY6K, SYVN1, TMEM182, SPATA33, ADAM19, TMPRSS12, NRROS, SMG5, CHADL, PYDC1, MIR4688, OR52M1, GPT, ZFAND4, LINC02908, BCR, MAP3K8, ZNF728, MRPL40, DNAJC5G,
HIVEP3, DNAAF19, MIR152, CEP55, ACHE, SORT1, ZNF154, MIR6069, ARG1, CMPK2, FAM20C, CCDC66, WDR77, FFAR2, PTPRD, ZIC2, CYSRT1, GON7, MRPS11, MRPL20, PDHB, ATP7B, TIGD7, LRFN3, TM9SF2,
ACSL4, SPTBN1, NBPF3, TATDN3, FARS2, MIR7977, NOX5, CHD1, PITRM1, PAIP1, S100A9, SCRIB, BCORL1, CCDC88C, GAL, MIR7113, VAPB, FRMPD2, TLR8, CALCRL, MED15, SLC35D1, TNFRSF10B, NDUFA3, SH3GL2,
FSD1L, MIR513C, ARHGAP15, AHSA1, CTSL, MIR4747, VCAM1, CENPC, MPZL1, EIF4B, YIPF5, TAS2R14, PVRIG, TSPAN1, NDUFB8, COX6A1, P3H3, CDC42, MIR6784, DAZAP1, CFAP45, UFSP1, HDGF, GSKIP, CSPP1,
NOS2, NAT1, KRTAP19-2, TSPAN14, OR6C74, CYP7A1, GPR153, ERCC2, CLGN, MYL10, CXXC5, KCNH4, MIR4436B2, GABRG1, MIR6130, NIF3L1, MIR7702, ZNF497, C22orf31, PREX2, SENP5, CHTOP, SMPD1, SMIM11, SCAND3,
PCDHGC5, PPP1R16A, CDK20, FAM43B, PRH1, AHNAK2, MIR6126, BPIFB4, PMPCB, NRXN2, RNF11, C3orf80, SOD2, PPARA, POU3F4, PNMA8B, PGA3, FEZF1, BACH1, DYNC1I1, APOBEC3D, LRRIQ4, GOLGA6A, MIR6768, ZNF7,
EPPIN, MEP1A, MIR4449, CENPBD1P, RMND5A, OR4C12, DRC1, NELL1, HDGFL3, FBXO30, CNOT4, GALNT6, SLC8A2, GALNT12, PGLS, TRH, BBS1, MIR3657, MIR4731, OPTC, ELP5, OTULIN, GPI, RPL12, MIR1324,
ZNF488, CYP27A1, CCNI2, ASB1, RETN, UFSP2, SMR3B, MIR548V, FMNL2, ASB3, ZNF169, CCDC85B, RIMS2, CYCS, MCU, LRFN4, MIR105-1, DIPK2B, METTL25B, CD74, CTIF, FAHD2A, ZNF585A, PRSS54, FOXRED2,
TMEM138, KMT2B, MIR1203, MAGEH1, UGT2B15, SPTAN1, QRFP, IQCC, MIR100, MIR627, MAP4K3, RPS21, PTCD1, DDT, OR5K4, DMGDH, TYW5, XK, UBL4B, CELSR2, IREB2, TRABD2A, JOSD2, CYP2U1, ARVCF,
MICAL3, YWHAE, SLC28A3, TM9SF3, HAX1, UBA7, AQP6, MIR3714, CLCN1, PRAMEF10, MATN2, RSPH6A, TSPAN3, MS4A2, MIR3194, CARD9, OLFM1, MIR320D1, OTUD3, PCK1, NLRP1, RNASE10, CAMK2A, P2RY14, MIR3678,
ESPL1, C10orf71, FHL3, MIR6774, STARD10, KRTAP6-2, PUM2, ABCA6, TMEM185A, MIR192, 100616145, POTEE, IFNA7, MIR589, CDC5L, MIR3912, MATCAP2, SMYD1, TSHB, PRKRIP1, MIR3692, FAM114A2, L3HYPDH, RUBCN, PPP4R1,
PDE11A, OR13A1, OR52B2, SEMG1, YAE1, AKT1, THAP4, KANK4, NAALADL1, TMEM125, MPLKIP, IRX2, AURKA, NHS, LTC4S, SPRYD3, MIR7157, HOXA2, MIR4530, GPR4, MAGIX, MPND, USF2, TCN2, RASAL1,
ABHD18, CEACAM21, MIR2110, PPP3R2, CHRNA10, KRT72, MIR602, SULT1A2, TSPAN19, FZD4, MIR4254, C1orf35, OR8B2, TMPRSS11B, ME1, NHERF4, FLII, CYP4A11, AADACL4, ZNF461, RIMOC1, VEGFC, PEAK3, DSCR4, MIR106B,
HYAL1, LCA5L, SLC8A3, ZNF814, TRIM48, ALDH16A1, MAP3K9, THSD4, IPO5, CCER2, PHLDB1, INHA, ZNF789, TMED1, BEND7, SYNGR4, GRIK4, CCDC32, SIX3, LCN6, MIR4763, MX1, ACTR3C, UQCRH, HLA-A,
CFAP43, MAGEA12, MIR19A, SLC6A13, CHAMP1, IQGAP1, STIMATE, PEDS1, CHUK, TOPORS, HLA-DPB1, IFT52, CCDC142, CHD3, DRC10, 100616217, OR10X1, COX7A2L, MIR23B, LBX1, SMCR8, PLCL2, HOXC9, MIR3134, CNGB1,
HNF1A, DNAJB11, ZNF239, RFWD3, GRHL1, ASZ1, NPPB, MTMR1, AGBL3, CLDN1, TVP23A, CTSG, VCPIP1, ZBED8L, SATB1, ZNF395, BICRAL, CEP20, MIR325, MAPK8IP1, EXD3, RHOXF1, BPIFA1, OR2F1, POMC,
CABP4, AADACL3, TPM1, OR1I1, CDKL5, RPL6, MYB, RPRD1B, ZP2, SH2B2, HSPA9, GBE1, GPR158, SLC39A9, OR2Z1, PLEK, OLIG2, RYR3, IFNA14, MAPK13, MIR4728, HSD17B8, ZNF430, KIFC2, TFF3,
GTF2IRD1, TRAFD1, PCNX2, SRGAP2D, TMEM273, SLC25A15, GNA13, KNTC1, FOXD4L3, MIR596, LRRC36, SNX33, RUNDC3A, ENSA, TARBP2, MNX1, UNC93A, SMARCA4, GPR50, GPHB5, BPIFB2, U2SURP, MIER1, HYAL4, PPM1A,
MIR6728, CPAP, PAQR4, PVR, PRXL2B, TTLL1, TRAF6, KRTAP6-3, CATSPERQ, GLYATL3, NUDT14, CCM2L, MIR3689F, G6PC2, PRKAG1, TRIM67-AS1, GLYATL1, SPACA9, DHRS4L2, MIR424, ADIG, IFNA4, KPNA6, MIR6507, ZNF713,
HIF3A, CCL27, SPMIP10, HIGD1A, LGALS7, OR5B3, SOCS4, ARIH2, NMNAT2, LILRB5, FASTKD1, MIR628, OR13H1, BRCA2, HNRNPD, SLC25A20, USP48, TMEM221, TMEM161A, ZFP37, CAMK1G, MIR410, TEX29, R3HCC1, TNFRSF1A
